Organism: Homo sapiens
Source: Harmonizome dataset NIBR DRUG-seq U2OS MoA Box Gene Expression Profiles
Set type: drug perturbation
Association: gene-drug perturbation associations by differential expression of gene following drug perturbation
Measurement: gene expression by RNA-seq

Increased expression (3):
MYL6, VIM, RHOG

Decreased expression (1):
DERPC

Set: AC-50-JK54_1uM
Dose=1uM, Clomipramine, Serotonin Transporter (SERT) Inhibitors targeting SLC6A4 (Novartis, 2801)
Link: https://pubchem.ncbi.nlm.nih.gov/compound/2801
